AE-88-WQ63_0.01uM
Homo sapiens, Harmonizome dataset NIBR DRUG-seq U2OS MoA Box Gene Expression Profiles

Dose=0.01uM, Pictilisib, panPI3K inhibitor targeting PIK3CA, PIK3CB (Novartis, 17755052)

Link: https://pubchem.ncbi.nlm.nih.gov/compound/17755052
Set type: drug perturbation
Association: gene-drug perturbation associations by differential expression of gene following drug perturbation
Measurement: gene expression by RNA-seq

Increased expression (2):
- TPT1 (tumor protein, translationally-controlled 1)
- EGR4 (early growth response 4)

Decreased expression (20):
- PHPT1 (phosphohistidine phosphatase 1)
- RPS15 (ribosomal protein S15)
- SSNA1 (SS nuclear autoantigen 1)
- RPL37A (ribosomal protein L37a)
- KRT17 (keratin 17)
- SNRPB (small nuclear ribonucleoprotein polypeptides B and B1)
- TMEM9 (transmembrane protein 9)
- HSD17B10 (hydroxysteroid 17-beta dehydrogenase 10)
- COX8A (cytochrome c oxidase subunit 8A)
- GUK1 (guanylate kinase 1)
- FUOM (fucose mutarotase)
- RPS5 (ribosomal protein S5)
- SCAND1 (SCAN domain containing 1)
- FAM50A (family with sequence similarity 50 member A)
- GAPDH (glyceraldehyde-3-phosphate dehydrogenase)
- SIGMAR1 (sigma receptor chaperone 1)
- MYL9 (myosin light chain 9)
- DPEP3 (dipeptidase 3)
- ACD (ACD shelterin complex subunit and telomerase recruitment factor)
- LMNA (lamin A/C)
